Gene list: Comparative Cas9 Activators Species GSE80611 2
Species: Homo sapiens
Database: Enrichr library RNAseq Automatic GEO Signatures Human
Study: GSE80611
Set type: genes differentially expressed between conditions of a GEO RNA-seq study

Up-regulated or higher (250):
KRTCAP2, NDUFA13, UPK3BL1, ACP3, RPS28P7, UBE2SP2, B3GNT8, NDUFB2, GSTM3, SERPING1, ATAD3B, OSTM1, DDX52, PLCG2, SCN4B, FAU, SERPINH1, PLEKHA4, RINT1, RAC3, S100A11, TUBA1C, RAB29, ACTB, ATOX1,
MRPL23, IGSF10, EIF1AXP1, RPSA2, TCIRG1, ACP2, LRRC4B, TVP23C-CDRT4, YTHDF3, MRPL52, MCM3AP, TECRP1, SSU72, AC002398.9, IMMT, NME1, NAV2, CIB1, ITGA7, IFT46, SRSF6, ARMCX6, MAT2A, C1orf122, MED13,
AP2S1, WASHC5, USP18, KLHL41, UBE2A, RP13-1032I1.10, PLIN2, MSRB1, RBBP7, LIPH, TBCEL, AC090094.1, RP11-466H18.1, NOL11, PKIG, EEF1A1P5, PCDH1, PLPP7, LAMTOR4, SLC1A3, RRP15, SNRPA1, HLA-DRB1, CCN2, ATP6V0B,
SELENOP, LRPAP1, ENOX2, GET4, PTGES, TRIM38, RP11-490H24.5, GTF2F1, HSPA8, HBG2, DDR1, HSD17B10, HSPH1, POMT1, SPTAN1, RBM39, SULT1A3, ZBTB2, NECTIN2, FXYD5, RGPD6, H2BC12, SAMHD1, TWF2, XPNPEP1,
UFD1, AC008522.1, GPX1, NKD1, SYMPK, MR1, RIMBP3C, EIF3K, MGST2, SLC9A1, TIMM44, AVPI1, CHPF2, AGPAT2, HSF1, EEF1A1, NDUFAF8, JTB, MIB2, RP11-449H3.3, EPHX1, SELENBP1, KRT18, BZW1P2, SAXO2,
IFNLR1, TPR, GOLGA6L4, PRSS8, INPP5A, ENO1, RBM38, CCDC117, PPIF, RDH12, PDLIM4, ACVRL1, LRRC41, MATCAP2, ATG4A, ATG4B, BSCL2, BDH2, MAPK10, MDM2, ADAMTS4, RP11-641D5.1, DYRK4, FARSA, PSEN2,
MED27, SMPDL3B, PNO1, LGALS3BP, AC005943.2, WASHC2A, UTP11, POMC, DDX28, NOSIP, ISY1-RAB43, FABP5P7, FANCI, TMEM138, RPS5, SRSF2, SCNM1, BEX3, COPS9, IGFBP4, TGIF2-RAB5IF, CSPG4, TBC1D5, ACSF2, CMPK1,
GSN, SCAND1, HLA-DPA1, SLC16A4, RBM8A, NUPR1, GMPR, SAMD9, ALDH1A1, DNAJA1, EBP, CCDC102A, MRPL55, GPD2, GALNT5, BECN1, H3P6, NDUFB7, TMEM98, CREBBP, CDK5, APOE, COPB1, FAM13B, STING1,
BAX, S100A1, REXO4, MRPS7, CCDC126, NME2, NDUFB11, SMIM11B, PPP2R5B, CLINT1, ALYREF, MDN1, MTX1, RTCB, VPS28, NEURL1, VASN, PGAM5, AC240274.1, HERC3, CACNG6, KRT8, PDE1B, GAL, DICER1,
CUL1, TMEM54, CIAO2B, ADCK1, SPHK1, TST, PLEKHA6, CD164, HDAC1, GPATCH4, RAE1, ACTA2, RANBP2, ZC3HC1, ATP2A3, SMG8, H3C6, RPS19BP1, ARHGDIG, TANK, APOL2, AC007192.4, PLEKHB1, CNTFR, DSC2

Down-regulated or lower (250):
ABCA3, ABCB6, ABHD14B, ABTB3, ACTG1, ADAM15, ADGRL1, AGAP3, AGPAT1, AGRN, ALCAM, ALDH1A2, AMOT, ANXA11, ARL6IP1, ARRDC4, ATF3, ATXN2L, BAG6, BAHCC1, BCKDHA, BCL11A, BCOR, CA2, CABIN1,
CAD, CAMTA2, CASC3, CBX2, CCNA2, CCNF, CCNI, CD99L2, CDC42EP1, CDCA7, CDK1, CDK16, CDT1, CELSR3, CEP85, COL18A1, COL4A2, COPZ1, CPSF1, CSE1L, CSNK2A1, DCAF11, DDB1, DDIT4, DENND4B,
DGKD, DHFR, DLC1, DTL, DVL2, E2F2, EEF2, EFNB2, EIF2S3, EIF4A1, EIF4A2, EIF4H, ELOVL5, ERF, ESPL1, EXTL3, FADS2, FANCA, FANCE, FANCG, FGFRL1, FLNA, FOXC1, FOXF2, FOXM1,
FSCN1, GAA, GANAB, GAS1, GDI1, GLA, GLUL, GOLGA2P7, GTPBP1, H1-0, H1-10, HDAC6, HK1, HMG20B, HMGA1, HMGB2, HMGXB4, HNRNPA0, HNRNPA1, HNRNPA2B1, HNRNPA3, HNRNPDL, HNRNPK, HNRNPUL1, HOXB9,
ID2, IGFBP5, ILF3, IRF2BP2, JUN, KAT7, KIF20A, KIF22, KIF2C, KIFC1, KLC2, KLF10, KLF13, KLF6, KLF9, KRTAP19-1, LENG8, LIG1, LMF2, LTBP4, LYPD1, MAP4, MARCKSL1, MAZ, MCCC2,
MCM4, MDC1, MDK, MGAT5, MID1, MID1IP1, MRC2, MRTFA, MSANTD3-TMEFF1, MTA2, MXRA7, NASP, NCAPD2, NCAPG, NCOR2, NEFM, NFATC4, NFKB2, NFYA, NOA1, NSD2, NUDT3, NUMBL, NUP188, OLA1,
ONECUT2, ORC1, PAQR4, PAX6, PBX1, PCBP1, PCIF1, PCNA, PCNP, PDCD4, PIK3R2, PKMYT1, PLAT, PLCXD1, PLK1, PNRC1, PNRC2, POLD2, PRC1, PRR36, PRRC2A, PTGES3, PTPRU, PYURF, QARS,
R3HDM1, R3HDM2, RAB43, RAC1P2, RBFOX2, RNF167, RNF220, RNF44, RP11-146B14.1, RPL21, RPS26, RPS2P46, RRM2, SAPCD2, SEMA4C, SEPTIN9, SERBP1, SKA2, SLC25A1, SLC25A23, SLIT2, SMARCC1, SMIM11, SMOC1, SNRNP48,
SNRPA, SNX5, SOX12, SOX4, SP1, SQLE, SREBF2, SRGAP2, SRP9, SRRM1, SSBP4, STC2, STRN4, SUMF2, SUN2, SZRD1, TBC1D10B, TBL1X, TCOF1, TFAP2A, TIMP3, TLE1, TNRC18, TOMM20, TOMM70,
TONSL, TOP2A, TPD52, TPP1, TSC22D3, TXNIP, UNC5B, USP22, VAMP2, VARS2, VAT1, VCAN, VIM, WASF2, WBP1, WDR6, WDR62, WDTC1, WEE1, XRN2, ZNF146, ZNF503, ZNF703, ZNF768, ZYX
